# PRKAG3

Organism: Homo sapiens
Source: Harmonizome dataset LINCS L1000 CMAP CRISPR Knockout Consensus Signatures
Set type: gene perturbation
Association: gene-gene associations by differential expression of gene A following perturbation of gene B
Measurement: gene expression by L1000 assay

protein kinase, AMP-activated, gamma 3 non-catalytic subunit. The protein encoded by this gene is a regulatory subunit of the AMP-activated protein kinase (AMPK). AMPK is a heterotrimer consisting of an alpha catalytic subunit, and non-catalytic beta and gamma subunits. AMPK is an important energy-sensing enzyme that monitors cellular energy status. In response to cellular metabolic stresses, AMPK is activated, and thus phosphorylates and inactivates acetyl-CoA carboxylase (ACC) and beta-hydroxy beta-methylglutaryl-CoA reductase (HMGCR), key enzymes involved in regulating de novo biosynthesis of fatty acid and cholesterol. This subunit is one of the gamma regulatory subunits of AMPK. It is dominantly expressed in skeletal muscle. Studies of the pig counterpart suggest that this subunit may play a key role in the regulation of energy metabolism in skeletal muscle. [provided by RefSeq, Jul 2008] (NCBI Entrez Gene Database, 53632)

Increased expression (249):
MAGEA3, LEF1, RTN2, RNF167, SERPINA1, SNAI2, MAGEA12, STC1, LTF, NHS, TGFBI, PCSK6, GNAS, DHRS2, NELL2, DLK1, RHOBTB3, S100P, GATM, AQP3, NRN1, UTP14A, COL6A2, CD99, GPC3,
ITPKB, G6PD, PEG3, ROBO1, APOB, DNAJC15, FLNA, CSRP2, SHOX2, TFRC, SERPINB2, TCTA, BCAP31, EPHX1, CNTN1, RGCC, RASGRP1, TGFB1, SORD, MMP9, LYST, MKNK2, LOXL2, VWF, MET,
PRDX2, PRAME, NEAT1, CADM1, HMGCS1, WNT5A, TBC1D9, KYNU, SGK1, FAM50A, SLC25A13, GGH, LCN2, AQP9, CD82, TPPP3, MAFB, TYROBP, HLA-DPA1, ZSWIM8, ABHD17A, AHR, APOA2, MINK1, MAGEA1,
STC2, IGF2BP3, MXRA7, AUTS2, AGT, TMEM184B, CPB1, BCL2L2, G0S2, ACADVL, MMD, CD40, CFB, IFI30, APOA1, PEG10, NR2F1, NIBAN1, ASAP1, TPM4, ASAP2, COLEC11, ANXA3, KLF9, MFSD12,
FGF13, C5AR1, MAF, GPNMB, MLF2, IL7R, LYZ, FN1, PDLIM4, WLS, CRTC3, ITGA6, PHLDA1, PPM1H, GRN, SGCE, MGLL, PDAP1, SH3BP4, CXCL8, MEIS2, CAMK2N1, PLAT, ST6GALNAC2, PDLIM1,
ITGAM, CAMP, CCL2, F13A1, COL7A1, IL17RA, SLC7A11, MID1IP1, CACNA1A, PKM, ENOPH1, MYH9, DOCK9, TECR, MOSPD1, CHN2, CD83, ABHD6, MGAM, CDKN1A, UBA1, IL1RN, APOLD1, AMPD3, MB,
CAV2, ACD, ZKSCAN1, FOSB, PPP1R15A, FOXF2, TNNI2, PLXNB2, CTSH, GSTA1, RALGDS, ENC1, CLEC7A, IKZF1, TPBG, NDP, UBE3C, CCL17, ZIC1, MEIS1, S100A11, DYNLL1, IKBKG, SDCBP, DACT1,
DLG1, RGS1, TNFRSF14, ANPEP, PXDC1, FZD2, IGFBP5, PLK2, PTK2, ADCY3, PRKCSH, SLC16A6, CPS1, SMC1A, CDC37, CBX6, CERK, SLC7A5, RUNX3, KLK10, WDR45, PMP22, EFHD2, RAP2C, BRD4,
LGALS1, MAP4K4, ZNF91, EIF5A, SORBS2, DDA1, SMARCD3, SERPINA5, ALDH1A3, MARK4, MAP2K1, KCNJ2, MSX1, PLA2G4A, RBFOX1, TACSTD2, HIC2, PIK3IP1, COL18A1, NCAM1, OLFM4, ADCY1, PBK, IRAK1, SDC2,
PLLP, TNNT1, CDK11A, PLVAP, NMRK1, BTN3A2, DKK1, CARD10, PAX5, LMO2, CUX1, PCOLCE, COL6A3, OLFM1, CES1, CDH5, IRS1, GUK1, PIK3CD, RBL2, GAD1, PIP4K2A, FGFR2, MEPCE

Decreased expression (250):
TXNDC9, PCNA, POSTN, PUF60, LGALS13, CD200, UCHL1, CASP10, MYB, SFRP4, SPON1, CYP1B1, MALL, E2F2, CEACAM5, GAL, HPGD, EIF1AY, RARRES1, WT1, GSPT2, CMAHP, TTC39A, MGP, DAPK1,
TNFAIP8, DTX4, APOD, EAF2, AQP8, CCR2, THBS2, MAP7, PAPSS2, ME2, FERMT1, OAS1, PCSK1N, RSAD2, CEACAM7, MCUB, MCM6, SCRG1, CHRDL1, TBL1XR1, SPINK1, MS4A12, SULF1, PWP1, BHLHE41,
SLC4A4, KHDRBS3, RBM3, ITGBL1, MUC2, PLN, CEP15, SCN3A, ZSCAN18, IMPA2, GLB1L2, LMO3, POLE2, AMH, MTMR11, FAR2, ISG20, ICA1, PTGIS, HMGB2, DIRAS3, CDS2, CXCL14, IFT57, AHI1,
XPO7, MX1, PTBP2, UBE2L6, PTPRD, CRABP1, KDM5D, HSPA13, CHPT1, RRAS2, USH1C, IGF1, NOX1, SALL2, DCUN1D4, KRT20, TRIM14, NPIPB3, LTA4H, TMEM131, ME3, HERC5, ELF3, FAM30A, ZFP36L2,
CRNKL1, MEF2C, COMMD9, KCNK5, ABCC4, PIP5K1B, SMCO4, INAVA, SELENOP, SPINK2, MED22, CDK2AP1, CDKN1B, MYH11, MYO6, LRRC19, GNPTAB, RUFY3, RNPS1, ACTA2, AZF1, TNFRSF17, RBBP4, DPP4, NUDT11,
PON3, PLS1, LAPTM4B, LIMD1, NOVA1, S100A7, AKR1B10, UBE2N, GALNT3, CDKN2A, NVL, RUBCNL, CLCA4, TMPO, ESR1, SFPQ, PTH2R, GRB10, NNMT, SOD3, TAGLN, TNFSF10, RXYLT1, CD38, GALNT10,
CDC123, LGSN, MUC4, DYRK4, ADAM28, SMPDL3B, DNAJC12, MLH1, CCN2, PAK1, NF1, ATP10A, AMIGO2, DZANK1, NAP1L2, RBBP8, COL11A1, CXADR, UXS1, BMX, ACOX1, MX2, WEE1, GLDC, SULT1B1,
UNG, MRPL11, OXTR, SATB2, PPIP5K2, XK, ZBTB20, JCHAIN, PDCD4, MAGED1, ADGRG6, SMAGP, REV1, COL3A1, PDGFRL, GDF3, SCUBE2, GOLPH3L, OR7E14P, SLC26A3, TRAPPC3, CFH, OCRL, VCAN, CDH17,
SULT1C2, COMP, UGT2A3, ACSL5, ARHGEF10, GDI2, C1QTNF3, RGS17, TRA2A, TAF5, NPR3, SLC17A3, RAB3GAP1, COL10A1, JPT1, CXCL3, GIPC2, ELANE, VRK1, FAM222B, LACTB2, BTNL8, ACAD8, EPHB3, ID4,
GSAP, TMX4, DHDDS, HBS1L, PRKDC, LIPT1, SEPHS1, TUBA1A, TPD52, POLR3B, EIF5B, LRRC15, ACTG2, CXCL11, AKR1C3, DSTN, OGFOD3, YBX3, TRIM22, PITX3, DDX52, QRSL1, ACAT2, KCNN4, SEL1L3

Link: https://ncbi.nlm.nih.gov/gene/53632
